Regulators of NCOA4 abundance in H4
Homo sapiens, BioGRID ORCS

knock-out of hit genes results in an accumulation of GFP-tagged NCOA4 in cells

Cells: H4 (Glioma Cell Line)
Setup: Timecourse, 7 Days
Phenotype: protein/peptide accumulation
Library: CRISPRn (Hoffman and Nyfeler, 2016) (CRISPRn, knockout, Cas9)
Format: Pool, phenotype screen
Genes scored: 17974
Analysis: RSA
Hit criterion: Score.2 (DESeq2) >= 0.5
Study: Goodwin JM (2017), PMID 28877469

Hits (1718):
UBE3C, TTI2, VPS39, VPS33A, SPNS1, GNB1L, TNPO1, NPC1, VPS16, PRKDC, ATG9A, PIK3C3, RAB7A, VPS18, NAA25, CUL2, SMG7, ENY2, HERC2, ACTR6, FXN, YEATS4, TTI1, RB1CC1, TIMM22,
SELENOI, NUDCD2, AASDHPPT, SLC11A2, TRIM25, FDX2, DYNLL1, VPS37A, NONO, PTPN23, SMPD1, PGK1, GABPB1, SOD1, VPS41, NR2C2AP, PTBP1, FIG4, PCBP1, IREB2, ICMT, PRDX1, YJU2B, FDXR, MMS19,
UBE2K, DPH1, SLC25A37, HSPA14, NAA20, WDR7, ERCC2, ATG5, TELO2, ING3, UBE2N, CHORDC1, USP8, GAPDH, SCAP, VPS35, RBBP4, SLC35A1, UBE3A, VMA22, TAX1BP1, TRIAP1, HSCB, ATF4, CDK6,
PSAP, AP2S1, GLRX3, RBBP5, HGS, VPS25, ZBTB11, DBR1, ATP6AP2, ZC3HAV1, GNPTAB, ATG7, TRNAU1AP, ANKRD17, TAF3, LDLR, DCLRE1B, ELOB, VPS54, METTL3, ATMIN, SRSF10, DOHH, CFDP1, ATP6V1B2,
CIAO1, SKIC8, MFSD11, MCOLN1, NAA35, NDOR1, TAF8, MDM4, SSR3, PRPF39, SRSF5, VPS72, RAD51D, DR1, PTPA, SBDS, PCBP2, NPM1, VPS52, FUBP1, DDX1, XRN1, EIPR1, CBFB, WDR5,
PRMT5, NDUFAB1, UFSP2, UPF1, SURF2, CCZ1, TGFBR2, MCMBP, EIF2AK1, GABPA, BRD4, SEH1L, C1D, VMA21, RBM14-RBM4, TLK2, PPIL1, ENO1, LYRM4, CWC25, CHD1, YPEL5, SNF8, SRSF6, MBTPS1,
RPL28, FEN1, G2E3, LSM12, EWSR1, KEAP1, PHF23, RBM14, ATG3, CNOT10, ASH2L, TXNRD1, VPS29, MED1, HERC1, HUS1, RACK1, CRAMP1, VPS51, BPTF, NHP2, H2AC14, NELFE, TRA2B, METTL16,
ACTR1A, UPF2, KCTD9, OST4, SNRNP40, BRD8, PRMT1, WDR77, NUBP2, DMAP1, AK6, SNRPA, POLR3H, GPI, HEMK2, PSME3, SUPT20H, CCND2, UBE3D, YTHDF2, YME1L1, TIPRL, MED13, CSTF1, DIS3,
HDAC3, SPEN, METAP2, CCNF, UBE2S, PPP2CA, BRAT1, ANKRD11, UHRF1, EFL1, FOCAD, VPS36, TBX3, MSI2, MYC, KANSL1, ELP3, RC3H2, DHX9, GNPTG, POT1, CAPZB, PIAS1, SNRNP70, MRTO4,
ANAPC15, DDX6, TIMM10, CHMP4B, UBE2M, ZNHIT1, TXNDC9, SSR1, PRKCSH, OTUB1, THRAP3, NF2, HSPD1, EHMT1, M6PR, CLASRP, TMEM208, HSF1, RPTOR, SCRIB, PRR12, FNTB, SRCAP, NUDCD3, UBE2H,
VPS11, PPP2R2A, RHEB, OCM, ORC4, TPI1, SSR2, BRD2, METTL14, PPP4C, GID8, CCZ1B, ARL1, YLPM1, LGI4, FAM91A1, GFER, LSM11, PCID2, OSGEP, IL6, NOLC1, BECN1, DNAJC9, NELFCD,
PIK3R4, TOMM40, ATP6V1H, FURIN, TGFBR1, KDM8, CNOT1, THAP12, XRCC5, DTYMK, GNA13, ATP6V1D, WAPL, SSR4, GLCCI1, TNPO3, H2AC13, KNTC1, CHD8, MBTPS2, CIAPIN1, CMIP, TADA2A, GNL1, ATP6AP1,
CTC1, PPM1D, TARDBP, INTS10, RUNX2, HSD17B12, DNAAF10, EIF4E2, KANSL2, PRCC, CIP2A, VWC2, PELO, ZNF667, NSMCE1, AGK, GTF2A2, MRGBP, ODR4, GM2A, OGT, HOXA7, UFM1, DNAJC2, IRF9,
ELP2, MED10, LSM14A, KDM4A, EPC1, ACTL6A, SETD2, VPS53, TPT1, XPO7, CLN8, GTF3C3, PRRC2A, UFL1, DPY30, SKIC2, RAD9A, PALB2, TADA3, ORC3, STEEP1, RTEL1, EIF3H, SPG21, HEATR3,
ZZZ3, CCDC22, DDX19A, CDK7, FTH1, CDC40, GMPPB, ELFN1, OXSM, ATRX, LILRA3, ATP6V1G1, GTF2H2C, LMNB1, ATP6V1A, ELP1, ARHGAP17, ORC5, CABIN1, KHSRP, RSPH10B2, CILP2, SKP2, IPO9, HNRNPM,
TENT4B, GATAD2A, HNRNPH1, CTU2, DPH5, FOXR2, TSLIG3B, KPNA4, UBE2C, PTPN12, CPSF4, TRAM2, GCN1, KTI12, VMA12, RUVBL1, ATG13, PNISR, ATP6V1C1, STT3A, H2BC4, TXN, CINP, TAF6, SKIC3,
PPT2, CTR9, KANSL3, BBX, IGF2R, KLHL7, SHQ1, RUVBL2, TAF4, WASHC5, BCLAF1, UBAP1, GORASP2, PABPC1, MET, RMC1, ZPBP, DUT, CMTR1, TOMM20, WDR89, MAD2L1BP, KMT2B, H2BC5, AFG2B,
PTMA, TSEN34, HIKESHI, TRERF1, TNS3, TTC14, PIGL, CCDC93, ZWILCH, GTF3A, SYNCRIP, PRKAR1A, UBA1, SLC33A2, EMC7, EPG5, ACO2, HNRNPL, FLCN, PKM, TRMT44, SRSF1, EIF4G1, ZNF622, ATG14,
SAE1, MYH9, MAML1, SAMM50, PCIF1, EIF4H, KDM2A, CTNS, H3-3B, TMEM106B, CDKN2AIP, FGD1, GDI2, GTF3C6, RIC8A, DHX34, GTF2H2, DDX18, DNAI2, EMC6, SETD1A, SBF1, SETD5, PHF8, WAC,
H2AX, LAMTOR4, SMG1, RCN3, UBE4A, ROMO1, RPN2, SLC35A2, RNF4, AFG2A, DNAJC24, RTTN, FRS3, SYS1, MCM2, DAXX, PAXIP1, RPL29, SARS1, STRN4, WDR55, PPM1G, LSM10, INS, SUV39H1,
DENR, CEBPA, WDR82, CHMP3, TGIF2-RAB5IF, TYW1, CAND2, TRIML1, LILRA6, CD300LB, NPHS1, LCMT1, MZF1, DHX15, ZCRB1, C9orf78, H2BC14, BZW2, USF2, DCTN2, PMF1, FGF22, FFAR3, ZNF30, ATP6V1E1,
BAX, UBA5, PSMC6, LURAP1L, MTOR, ADAP1, SERBP1, DRAP1, ZNF469, CCND3, CCT6A, EXT1, UBE2D3, DIDO1, EIF5A, XRCC1, SLCO4C1, NUFIP1, AP2M1, TPRKB, UBE2D4, ZNF71, EEF1G, B3GAT3, NUBP1,
MAPRE1, GGCT, HMGCLL1, TSLIG1, WDR70, OGDH, SUPT3H, IFNAR1, EIF3L, SYT6, VCX3A, AGR2, SNTB1, AAMP, ALDOA, GAPDHS, FNDC3B, WDR91, GPR37, DCTN6, COPE, SCAF4, KDSR, SUPT7L, SMIM1,
CHMP6, RINL, TYK2, THOC3, MED9, ITGAV, PPP2R1A, DOK3, PHF12, PDCL3, RXRA, MACC1, RNF20, U2AF1L4, ARMC6, AVEN, SORBS3, NAA30, PPME1, CDC37, RPP30, PINX1, ELOC, SMARCA5, USP49,
NUP43, CYCS, EPHB6, MAX, RAD51B, XRCC3, PRR3, ARHGEF18, PRPF38B, BMPER, PPP6C, OCM2, STAG1, MCRS1, ZNF347, PHKG1, ZWINT, TNFRSF14, TDRD3, SNAPC5, H2AC15, TUBE1, GSTA2, FTSJ3, RC3H1,
INTS14, ASB16, UFC1, EMC3, KXD1, SMG5, OGA, NME8, FIGNL1, CD300LD-AS1, CHAD, RAD1, KRTAP4-12, SSC4D, POP4, SPANXB1, RPL38, IGFBP1, NRF1, BCAM, RSPH10B, ELP6, MROH7, ATG10, EMC2,
SUMO2, CLEC18C, APEX2, EIF5AL1, DDX11, KIF15, BOP1, MROH6, PUS1, DLGAP5, LRWD1, TRAF7, BRD1, IFNAR2, PSG3, DPH2, B3GALT5, SON, RECQL4, H3C11, MAU2, TRAIP, ATP2B3, SGSH, CDK10,
PIGU, INS-IGF2, RASGRP4, DCP1B, ALKBH5, KCTD7, AGMO, DNAJC17, DDX41, NOM1, YAE1, GEMIN4, GRB10, TAF2, PPIA, U2SURP, EXOSC8, YES1, GET1, SNAPC3, HCFC1, H2BC6, POLE3, TBL3, MMGT1,
KLK6, LTO1, SLC8A2, RUNDC3A, PPP1R14B, TAF7, GNA12, PGAM1, TUBD1, VSTM2A, ZNHIT3, HAUS2, THAP11, CDK9, TMEM209, NPAS1, ATP6V0D1, CGB3, ZNF705A, CRCP, FKBP8, NRBP1, DHX33, CAP1, ALS2CL,
CCDC92, RAMP3, EMP3, PEDS1, PEDS1-UBE2V1, YY1, ZNF566, RPRD2, H2BC12, TMEM80, SNX4, KRTAP10-4, MED19, JAG2, WBP11, TSKS, KPNA7, KCNA7, RPL26L1, KRTAP10-8, RADIL, RAD51C, TICAM1, CGB2, PLB1,
IMPDH1, TMEM132B, PSTK, KAT7, SP6, FANCA, ARMC12, PRPF31, GGPS1, NEK8, GOT2, ATG16L1, YBX1, UGT1A7, FAM117A, SLC4A8, NELFA, RPS4X, PIANP, MSL1, URB1, TECR, ATXN7L3, KRT10, UPK3BL1,
CKS1B, DDX56, SCN1B, CHERP, WNT3, KRTAP4-7, CTSB, PGK2, EEF2, NCLN, PRAG1, SPHK2, SNAPC1, LFNG, CCDC9, YJU2, BCL2L12, TIMM9, PSMD13, ARFGAP2, ZBTB35, UBE2L3, RBM34, ADCK5, CEACAM7,
SND1, PRMT8, MRPS2, MUC22, DNAH5, MEIS1, ARMC1, ZC3HC1, XRN2, PDPK1, CDYL, SNAPIN, NOC4L, GTF3C5, PPIE, PPP1R13L, TK1, ITGB5, DNM1L, TNKS, WIPI2, USP5, DEK, PIGO, ACTR10,
INTS13, ATP6V0C, PNPLA7, NWD1, ZNF565, RYR3, NCAM2, THOP1, ZFP30, ALKBH4, CENPM, CAPN11, CAPN15, RIN1, MICU3, TMEM268, ZNF705D, KRTAP10-11, GOLGA5, WNK1, NGEF, TBC1D9B, DDX23, NOD1, SPAG5,
DKKL1, AMOTL2, ZSCAN21, RANBP3, TRMT1, SREK1, NAGLU, CTRB2, CENPA, MTFMT, HOXB13, DPP9, FBXO4, F2RL1, SMC6, U2AF2, APCDD1L, RAX, OSCAR, WDR81, TAF10, SMC5, NTF4, TTYH3, C1QTNF8,
SEMA6B, LAMA3, LRP3, DNTTIP1, TNNI3, KRTAP10-1, RBAK, TMEM183A, IRF3, IL3, AP1G1, KIF18B, CNIH4, LYSET, SELENON, H2AZ2, HAMP, ZNF570, STK17A, MPV17L2, NOL6, CUL3, LHX3, RPP21, TSPAN17,
UNC5CL, FGF6, NFATC4, RAC1, ZNF839, NSMCE3, RPS6KB2, HIRA, H2BC8, ZNF880, SFR1, LGR5, GNL2, TMBIM4, TUBB2A, RTF2, PPIL4, ARSI, LARP1, MED12L, KCNK16, DRD4, XRCC6, SSU72, CIBAR2,
CXXC1, PATL2, UBE2V1, PAK1IP1, PRR15, MIEN1, PTCHD3, GRWD1, DBF4, TRAPPC14, BCL2, H2BC21, CAPNS2, FAM153B, AP1B1, LRRC4B, ENPP5, WNT1, SNRPF, RBM15, ANKRD24, PRKG2, SYF2, ZNF707, PIF1,
APBA1, CHLSN, SV2A, WDSUB1, COL22A1, STT3B, CNOT7, MRPS17, ZNF497, ZNF324, TRIP13, IPO4, PYROXD1, SLAMF1, EEFSEC, LAS1L, OTOF, SRP14, RBFOX3, TNPO2, PPP2R5C, ERVV-1, SCGB3A1, RFC2, ERAP2,
SPATA31A1, WTAP, FANCD2, CLPTM1L, TAL1, ZNF486, PRPF40B, ZP1, ELOVL5, PSMG4, IQCE, PPP1R9A, PRRC2C, ABCC6, RPL5, TMEM196, PNPLA6, H2BC3, ZNF823, COL19A1, JAK3, POLR1F, CCDC175, MMP17, ZNF775,
TTYH1, ZNF135, PLK4, NLRP4, ABCA7, HACL2, GPR142, TBC1D1, PEPD, CSN2, MUTYH, INIP, CNTRL, RGPD8, ACOT6, USP42, GLP2R, TRIT1, SIGLEC10, EGLN3, PCSK1N, MCCD1, TNFSF12, TNFSF12-TNFSF13, NAGK,
SLC26A9, TMIGD2, AQP10, SLC30A1, RASGEF1C, NAA40, COL28A1, VGLL4, DNAJB6, NSD3, ECEL1, ZNF433, HNF1A, RFC3, ZNF581, PGAM4, LYPLA1, RMI1, ARL4A, ACTB, KRTAP4-2, KIF18A, NOP2, SLC6A18, CD109,
VAPA, CLEC18A, GUCA1B, SRSF3, TSHZ1, NLRP10, SF1, MAP3K11, VPS37B, AKR1B15, POLR1C, UBXN10, TMEM160, C9orf163, RHBDF1, FNDC5, DNASE2, FOXD4L6, CYB5D2, KCNQ4, CRYGC, GSTA4, GAS1, ODAD1, EEPD1,
EPS8L2, COL12A1, CLEC7A, SLC12A9, UBE4B, ZNF430, TNIP1, FAM217A, SPDYE3, CLDN4, CREB5, DSCAM, ID4, HDAC9, NOG, BTBD10, POLR3F, OCSTAMP, SLC22A17, RAB8B, AMDHD2, MYL10, MDGA1, KIAA1191, DEF6,
H2BC13, SYT3, PPP4R2, S100P, AMY2B, RLF, CLP1, PSMD12, FBXO3, MINDY4, ZNF543, SPATA46, PAN2, RAD18, LINC02860, WDR12, GPR31, NKX6-1, PGS1, MOCOS, RMDN1, TRIB1, FOXD4, LRRC4C, HNRNPH3,
ZNF582, MAN1C1, LETM1, CYRIB, MMUT, CCRL2, PIEZO1, DES, SUMO4, BCL2L10, DUSP12, ZNF322, ATRN, TBL2, RRP1B, SSC5D, CDH15, CD300LD, LRPAP1, MARCHF4, UTP4, DCTN3, SOCS2, CTIF, TTC5,
IL4I1, SERPINA10, VCP, TMEM119, TLL2, HOXA5, KRTAP5-2, ZNF75A, FCAR, TUBB8, VEZF1, IGF2BP3, RNF135, MED30, LMAN1L, KMT5B, SLC12A7, TEX47, PTK7, PAEP, LRTM2, FAM171A2, C16orf54, GNG7, ZCCHC4,
KIN, NUTM2G, AVL9, ADRB3, NAV2, MX1, DIP2C, COL2A1, ZMAT5, FOXD4L3, ASPM, URM1, MRGPRG, ITGA2B, ARID3C, DDB2, FXYD4, CAPZA2, H4C5, HJURP, LONRF1, KCNB1, CENATAC, CRACDL, ZNHIT6,
NRBF2, GNG10, DFFB, C8orf34, GSTP1, USP17L13, ARMC7, CUEDC1, MYT1, CEND1, PTGFRN, HNRNPA2B1, MCPH1, HS2ST1, ZNF831, BRINP1, DYNC2I1, ABCG4, KRTCAP2, AGBL5, OSBPL3, DLX4, PCDHB3, C1QTNF1, RFX4,
CDS2, PIP4K2C, ADAMTS8, FLNB, SLC12A5, WDR86, CTU1, AHCY, ARFRP1, TIMP2, BUD31, CIPC, NAT14, CCDC80, H2AC6, TXNL4A, H2AC18, H2AC19, SPDL1, FBXO46, AVPR1B, GLP1R, CPAMD8, ZSCAN23, ASCL2,
PSPN, PTH2, NUMA1, SLC27A6, WWTR1, C2CD4A, B3GALT4, MOB2, SVEP1, SERTAD2, TXNDC2, PPP1R1B, SLC22A12, LGALS9B, TTC4, TMED9, CUL4B, MC1R, ELMO3, CCL14, ANXA7, HSP90AB1, RNF31, HSP90B1, RTN4RL1,
LSM3, POLG, PDIA2, C19orf84, TMEM169, SPSB2, TIMM13, KRTAP10-2, CRIP3, TRRAP, DENND2B, CCDC77, ANKRD53, ATP5F1A, IGFBP5, SWI5, TIGD7, WIPF3, NPPB, PGAP6, CDR2L, POFUT2, LRP6, PIK3C2B, UGT1A3,
CTCF, DENND6A, ZNF98, APP, CDK13, LILRA4, THRA, SMAD2, NR3C1, ZNF586, SEL1L, MPP1, B3GALT1, COL25A1, BTNL9, ZFP91, ERICH6B, DMRT2, GPN3, SBK2, ZIK1, VCX, VCX2, SAFB2, COBL,
SPMAP2, NIM1K, DBF4B, AKIP1, BLTP3A, TPP1, CASR, LINGO2, MED25, ZNF540, CLDN14, CPNE7, SERPINA1, RPL7, RASSF3, HNRNPA1L2, TCHH, RRAGD, CAVIN1, A4GALT, SCOC, ST3GAL1, IGFBP4, C3, ACLY,
SLC7A10, RIPPLY2, MIB1, DNASE1L1, PABPC1L2A, PABPC1L2B, PFN3, SLC24A1, LRP10, PGAP2, PRAMEF10, JUNB, ABHD12B, NIPBL, DENND6B, POLI, HADHA, SCTR, WFIKKN1, TREX2, FAM50A, LINC02906, SFRP4, DKK2, PPDPF,
TCF3, POU6F2, PF4, HOXA11, PRRX2, C1QTNF12, PRRT4, NDUFB11, GATA3, ZNF514, VPS37C, SOWAHD, ZNF350, TSC22D3, ILF3, GORASP1, NOB1, ATXN2, TUBB, SH2D6, LDLRAD1, USP36, SORCS3, PSORS1C2, SH3BP1,
SLC22A3, SART3, KLK8, PHOX2A, DZIP1L, ZBTB39, KDM2B, SARNP, MATR3, KIF13B, CD83, DCAF17, DRC9, LILRB1, ERGIC1, SNX21, KRTDAP, BCAS2, HLA-C, TRIM17, MED18, MRC1, OAZ2, ATP2B1, TSPYL1,
HRH1, MAP4K1, C2orf66, NXF2, NXF2B, HMGB3, GIPC1, DEFB129, TARM1, CLUH, TNFRSF8, IKZF3, ST3GAL4, FSCN1, APLNR, NCAPH2, UNC5D, CEP85, KRT15, ELOA2, VPS28, FUZ, KLHL26, GBP2, KIF4B,
CCDC116, KLHL22, ZNF8, TBX2, SLC2A12, ZNF432, MLLT6, GTF3C2, CACNG7, ITGA7, KRTAP10-12, CAPS, DNAJB13, UVRAG, PITPNM1, EMILIN1, PAX4, ZNF211, STARD13, LINC02903, RIOK3, KRTAP19-1, HBZ, RTKN, SLC2A8,
CNOT11, 285464, DNAJA3, CCSAP, STRN, CCNP, ZNF213, TLK1, UCP1, AOC1, TYROBP, WEE2, TCTN2, DST, ZNF658, ATXN7L1, NFYB, KRTAP5-1, ZNF773, TOP2A, RAE1, ITGB4, ACP3, DNAJC13, RAB39A,
PRKAA1, MUC4, EIF2AK3, ERCC4, TGFB1, NFKBIL1, ITPRID2, CALB1, FAM47C, CWF19L1, BPIFB4, CDKAL1, KCNQ1, IL2RA, GNS, CAMK2B, DCC, MTRNR2L10, PLEKHG3, JAM2, SERPINB6, IFT140, C1orf174, TLN1, PLSCR1,
KRTAP15-1, SUCLG1, PIM1, CDC42EP2, MAF, CD70, DEFB119, ACY3, RDH13, SYTL1, MYF5, DTHD1, FGF12, DYRK1B, FIS1, MYL2, ZBTB9, RXRB, RPL13, SLC41A3, PSMD6, SREK1IP1, NXN, AP1S3, PCDHGB3,
SLC6A9, ZNHIT2, MN1, FOSL1, RGR, NAPRT, ZNF665, RNASE10, ZNRF1, MYH2, ZKSCAN2, KLHL30, KIF3B, OLR1, BFSP1, CD276, ZNF142, MAZ, GLI2, TSC2, CHD4, CHPF2, TRAPPC2, CCNE2, ZNF253,
SLC51B, FN3K, CDC42EP4, MAMSTR, SPDEF, GSDMC, CATSPERT, CPED1, CYP24A1, CCDC12, CLEC2L, GALNS, ANO4, TMEM106A, AWAT1, SMARCD3, USP9Y, DYRK4, H2AC1, ZNF165, BAG1, HLA-DOB, NOX3, CBFA2T2, AK3,
WDR25, TLCD3A, IPMK, HSPB6, CYBA, TAF12, MED28, TAS2R42, ALLC, GFRA2, GOLGA6L6, XKR4, ADAM22, SRRM2, ANKRD65, MAPK13, TMEM8B, EFNB3, PRPF4, KRT82, IFI27L2, DEDD2, DACT3, DEFB104B, DEFB104A,
ANKDD1A, BLCAP, ZNF335, SEC14L1, TNNT2, CENPB, SACK1C, PSME4, RASGRP2, RNF208, FAM53C, KRTAP6-1, FYN, FGF8, ADAMTS18, FGFR4, DNAJC30, PTGFR, YWHAE, HTR1B, PRSS8, PDE12, HEYL, CCT2, GP6,
CD8A, STAC3, PAX7, NPR1, MYO5A, KCNA4, TMEM177, SIRPD, GAS6, ZNF404, NEGR1, DYNC1H1, IST1, OSBPL11, DSEL, PCDHGB7, F7, CIMIP4, LRRC2, GMFB, SHB, DENND4A, NUTM1, SLC9A6, AMBP,
HLA-DMB, SIRAL2, FBXO24, MAST1, INO80, NTSR2, MRPL34, FSD2, TSR1, PF4V1, DIPK2B, H2AC11, GPR55, PRR11, KPRP, ATP5MC2, CTNNA1, EDEM2, SLC4A1, SLC45A3, HEBP2, HGFAC, CARTPT, PHPT1, TXNRD3,
PCDHB2, IL33R, BRD9, PURA, GP9, HOXC5, KLRC4, PAGR1, COMMD1, KAZALD1, GTF3C1, H3-4, TMEM250, TLX1, IL22, FAM209A, SLC6A2, RPS6KA5
